Organism: Homo sapiens
Source: Enrichr library LINCS L1000 Chem Pert
Set type: genes differentially expressed after treatment with a drug or compound
Resource: https://clue.io/

Up-regulated or higher (34):
ABCG1, ACADVL, ANXA1, CA12, CHST11, CPT1A, CST3, DSP, FOLR1, H2AC6, H2BC12, H2BC12L, KCNN4, LGALS4, LRP4, MAFF, MAPK13, NQO1, PALLD, PLBD1, PLS1, RBP1, S100A7, SEL1L3, SERPINE2,
SLC26A2, SLC39A14, SPAG4, TMEM45A, TNNT1, TP53I3, TRIB2, TSPAN13, XPNPEP1

Down-regulated or lower (38):
- MAP7 (microtubule associated protein 7)
- MEIS1 (Meis homeobox 1)
- HMGB2 (high mobility group box 2)
- DDX3Y (DEAD-box helicase 3 Y-linked)
- TMEM47 (transmembrane protein 47)
- TFPI2 (tissue factor pathway inhibitor 2)
- NTRK2 (neurotrophic receptor tyrosine kinase 2)
- HSD17B11 (hydroxysteroid 17-beta dehydrogenase 11)
- JADE2 (jade family PHD finger 2)
- AURKB (aurora kinase B)
- FOXM1 (forkhead box M1)
- CKS1B (CDC28 protein kinase regulatory subunit 1B)
- FXYD2 (FXYD domain containing ion transport regulator 2)
- STMN1 (stathmin 1)
- IGF2BP3 (insulin like growth factor 2 mRNA binding protein 3)
- COL5A1 (collagen type V alpha 1 chain)
- FST (follistatin)
- EGFR (epidermal growth factor receptor)
- PCSK1 (proprotein convertase subtilisin/kexin type 1)
- DDIT4 (DNA damage inducible transcript 4)
- TMSB15A (thymosin beta 15A)
- ARHGDIB (Rho GDP dissociation inhibitor beta)
- PARP2 (poly(ADP-ribose) polymerase 2)
- CYTH1 (cytohesin 1)
- CD24 (CD24 molecule)
- CHMP4A (charged multivesicular body protein 4A)
- GRIA2 (glutamate ionotropic receptor AMPA type subunit 2)
- KRT13 (keratin 13)
- SMC4 (structural maintenance of chromosomes 4)
- HNRNPA0 (heterogeneous nuclear ribonucleoprotein A0)
- ACAT2 (acetyl-CoA acetyltransferase 2)
- KRT7 (keratin 7)
- EPB41L3 (erythrocyte membrane protein band 4.1 like 3)
- MUC16 (mucin 16, cell surface associated)
- WFDC2 (WAP four-disulfide core domain 2)
- HMGB3 (high mobility group box 3)
- SPP1 (secreted phosphoprotein 1)
- GPNMB (glycoprotein nmb)

Gene set: LJP006 HS578T 24H-PHA-793887-0.12
